Organism: Homo sapiens
Source: CM4AI KOLF21J CRISPRi Gene Perturbation Atlas, Harmonizome

Up-regulated genes (249):
ABCG5, ACSL5, ADAM7, ADGRD1, ADGRE3, AKR7A3, AKT1, ANGPTL6, ANKRD55, ANXA1, APLN, APOL3, ARB2A, ARHGAP26, ARHGAP40, ARRDC3, ASAP3, ASB15, ATOH8, ATP1B1, ATP9B, AVP, AZU1, BHLHE40, BOLL,
BPIFA2, BTBD16, C10orf105, C11orf16, C1orf141, C2CD4B, CA5B, CADM2, CAPN14, CARD18, CBLN3, CCDC38, CCN5, CCN6, CD27, CD33, CD52, CELA2A, CER1, CFAP299, CFAP90, CGGBP1, CHRDL1, CHRNA6, CIDEA,
CLEC19A, CLEC20A, CLPX, CNTNAP4, COL3A1, CPB2, CPSF4L, CST1, CST9L, CT55, CXCR5, CYP4F12, DDX43, DDX53, DLK1, DRAM1, DTNA, DYNC1I1, EAF1, EDC4, EHF, ELANE, ELOVL5, EMCN, EXOC3L1,
EXOC3L4, F2RL3, FAM161B, FAM187B, FAM216B, FAM240A, FBXO39, FERMT2, FLYWCH2, FMO2, FPR1, FTO, GALNT1, GCOM1, GFY, GLB1L, GLUD2, GLYATL1B, GMFG, GNG8, GOLGA6B, GOLGA8M, GPR62, HBA1, HCRTR1,
HES4, HHIP, HMGB4, HSBP1, HTR4, IFIT1B, IGSF1, IL17B, IL21, IL22RA1, IL2RG, IL9R, IRAG2, ISL1, ITGA2B, JMJD7, KCND1, KCNK9, KCNN4, KCNRG, KCNV1, KHNYN, KIAA1549L, KIF4B, KISS1,
KISS1R, KLHL1, LAMA5, LASP1NB, LHFPL7, LHX2, LHX3, LHX6, LMLN, LMOD3, LONRF2, LRP2, LRRC49, LSM3, MAD2L1, MAP1LC3A, MBD2, MC5R, MIOX, MMP10, MRPL17, NCLN, NECAB1, NFAT5, NGFR,
NHLRC4, NKX2-5, NPFF, NPIPB8, NPR3, NRG4, NRXN1, NUDT8, NUMA1, NUTM2G, OR2A42, OR51M1, OR5V1, PAX3, PDZD4, PGPEP1L, PLEKHG7, PPP1R16A, PRDM12, PRDM13, PRG2, PRR35, PVRIG, PXMP2, RAMACL,
RBBP8NL, RBM10, RBM27, RBMX2, RDH12, RGS8, RHCG, RHOC, ROBO4, RPA4, RRH, RRP1B, RTL5, S100A14, S1PR1, SEMA5B, SERPINA11, SFTA2, SLC22A24, SLC2A2, SLC35A1, SLC38A8, SLC7A4, SLC7A9, SPATA3,
SPATS1, SPDYE11, SPMAP2, SRSF1, STARD9, STK32A, STMN4, STMND1, TAB2, TACSTD2, TAP1, TAS1R2, TAS2R1, TAS2R5, TBX15, TCEA1, TMEM151A, TMEM236, TMEM88, TNFRSF10C, TNR, TPPP3, TRDMT1, TREX2, TRIB2,
TRPM2, TTBK1, TTR, TUBA3E, TUBD1, TWIST1, TXNDC17, USP1, USP29, UTS2B, VMO1, VSIG10L2, WDR18, WDR25, WDR33, XCL2, YRDC, ZAP70, ZIC4, ZNF512, ZNF575, ZNF596, ZNF83, ZNF835

Silenced gene: ZNF182
